AA-33-TW45_1uM
Homo sapiens, Harmonizome dataset NIBR DRUG-seq U2OS MoA Box Gene Expression Profiles

Dose=1uM, Lergotrile, Prolactin Secretion Inhibitors targeting PRL (Novartis, 6918447)

Link: https://pubchem.ncbi.nlm.nih.gov/compound/6918447
Set type: drug perturbation
Association: gene-drug perturbation associations by differential expression of gene following drug perturbation
Measurement: gene expression by RNA-seq

Increased expression (16):
- RACK1 (receptor for activated C kinase 1)
- RPS2 (ribosomal protein S2)
- SH3BGRL3 (SH3 domain binding glutamate rich protein like 3)
- XAGE1A (X antigen family member 1A)
- MT1E (metallothionein 1E)
- MT2A (metallothionein 2A)
- NME4 (NME/NM23 nucleoside diphosphate kinase 4)
- FTH1 (ferritin heavy chain 1)
- TUBB6 (tubulin beta 6 class V)
- RPS19BP1 (ribosomal protein S19 binding protein 1)
- ATF4 (activating transcription factor 4)
- PPP1R14B (protein phosphatase 1 regulatory inhibitor subunit 14B)
- OSCAR (osteoclast associated Ig-like receptor)
- MRPL34 (mitochondrial ribosomal protein L34)
- TLE5 (TLE family member 5, transcriptional modulator)
- MRPL13 (mitochondrial ribosomal protein L13)

Decreased expression (25):
KRT17, DHRS2, UBE2C, GSN, LAMTOR4, LSM7, SNRPA, RPS3, PHPT1, ANAPC11, DDIT4, MAGED1, ATOX1, MVP, C12orf57, NPC2, CCT7, RPS16, MYL6, ROMO1, RBP1, VPS28, IDH2, CALM2, NDUFS5
